Organism: Homo sapiens
Source: Harmonizome dataset Tahoe Therapeutics Tahoe 100M Perturbation Atlas
Set type: drug perturbation
Association: gene-drug perturbation associations by differential expression of gene following drug perturbation
Measurement: gene expression by RNA-seq

Increased expression (100):
BICC1, HSP90B1, AHR, CENPF, DUSP5, ZBTB38, TBC1D8, INTS6, MKI67, EIF4B, ATP2B1, PABPC1, ASPM, ZC3H12B, USP9X, TBL1XR1, CPEB4, CKAP5, HSPH1, APLP2, HSPA8, PPP1R10, PABPC4, PGM3, KIF4A,
NONO, KLHL15, ATM, SPSB1, ANKHD1, KYNU, RAPGEF6, PCBP2, TPX2, DIAPH3, BCKDHB, CD47, HYCC1, PTP4A1, PRKDC, HNRNPA1, NCAPG2, EEF1A1, NAV2, NUP58, DCBLD2, KIF11, NRIP1, AHI1, TOP2A,
PDE5A, SEC22B, DDX3X, NPM1, ANLN, CDC25C, IPO7, NPR2, TRA2A, PIK3R3, DCBLD1, CPNE1, GAS2L3, HJURP, MTERF1, TTC21B, ATP10D, ECT2, CKAP2, VTI1A, SND1, DUSP10, AURKA, ELOVL5, HSD17B12,
KIF18A, BBS9, CENPE, TGM2, CDK5RAP2, HBEGF, TAF1, KIF14, LURAP1L, TAB2, KSR1, RFC3, PRKAR1A, POLR2B, NEK7, NOLC1, STAU2, IQGAP3, ERO1B, KIF2C, KPNA4, ANKS1A, FAM3C, ATP6V1C1, CKS2

Decreased expression (100):
- VIM (vimentin)
- FRMD4A (FERM domain containing 4A)
- FTL (ferritin light chain)
- AKAP12 (A-kinase anchoring protein 12)
- TMSB10 (thymosin beta 10)
- TRIO (trio Rho guanine nucleotide exchange factor)
- HLA-B (major histocompatibility complex, class I, B)
- NDRG1 (N-myc downstream regulated 1)
- MT2A (metallothionein 2A)
- PDE10A (phosphodiesterase 10A)
- KCNMA1 (potassium calcium-activated channel subfamily M alpha 1)
- GLIS3 (GLIS family zinc finger 3)
- IGFBP3 (insulin like growth factor binding protein 3)
- IQCJ-SCHIP1 (IQCJ-SCHIP1 readthrough)
- TPT1 (tumor protein, translationally-controlled 1)
- TANC2 (tetratricopeptide repeat, ankyrin repeat and coiled-coil containing 2)
- COL6A3 (collagen type VI alpha 3 chain)
- CD44 (CD44 molecule (IN blood group))
- CADM1 (cell adhesion molecule 1)
- GAPDH (glyceraldehyde-3-phosphate dehydrogenase)
- MARCKS (myristoylated alanine rich protein kinase C substrate)
- IER3 (immediate early response 3)
- ZMYND8 (zinc finger MYND-type containing 8)
- SPARC (secreted protein acidic and cysteine rich)
- PGK1 (phosphoglycerate kinase 1)
- AGAP1 (ArfGAP with GTPase domain, ankyrin repeat and PH domain 1)
- GRIN2A (glutamate ionotropic receptor NMDA type subunit 2A)
- HLA-A (major histocompatibility complex, class I, A)
- RAI14 (retinoic acid induced 14)
- RPS12 (ribosomal protein S12)
- ABCA1 (ATP binding cassette subfamily A member 1)
- B2M (beta-2-microglobulin)
- CDH13 (cadherin 13)
- FN1 (fibronectin 1)
- LRRFIP1 (LRR binding FLII interacting protein 1)
- VCAN (versican)
- PAPPA (pappalysin 1)
- SOD2 (superoxide dismutase 2)
- AKT3 (AKT serine/threonine kinase 3)
- ZFP36L1 (ZFP36 like 1 zinc finger CCCH-type)
- CTSD (cathepsin D)
- DST (dystonin)
- FNDC3B (fibronectin type III domain containing 3B)
- FTH1 (ferritin heavy chain 1)
- DIAPH2 (diaphanous related formin 2)
- ANXA2 (annexin A2)
- IMMP2L (inner mitochondrial membrane peptidase subunit 2)
- MYH9 (myosin heavy chain 9)
- HMGA2 (high mobility group AT-hook 2)
- TMSB4X (thymosin beta 4 X-linked)
- UBE2E2 (ubiquitin conjugating enzyme E2 E2)
- SDK1 (sidekick cell adhesion molecule 1)
- RPL35A (ribosomal protein L35a)
- RPL37A (ribosomal protein L37a)
- RPS6 (ribosomal protein S6)
- BASP1 (brain abundant membrane attached signal protein 1)
- DLG1 (discs large MAGUK scaffold protein 1)
- SMYD3 (SET and MYND domain containing 3)
- TGFBI (transforming growth factor beta induced)
- RPLP2 (ribosomal protein lateral stalk subunit P2)
- EGR1 (early growth response 1)
- LDHA (lactate dehydrogenase A)
- VCL (vinculin)
- NAV1 (neuron navigator 1)
- EGFR (epidermal growth factor receptor)
- RPS3 (ribosomal protein S3)
- COL5A1 (collagen type V alpha 1 chain)
- RPL23 (ribosomal protein L23)
- ENO1 (enolase 1)
- PTMA (prothymosin alpha)
- IFITM3 (interferon induced transmembrane protein 3)
- IFI6 (interferon alpha inducible protein 6)
- FLNB (filamin B)
- VEGFA (vascular endothelial growth factor A)
- RNF213 (ring finger protein 213)
- RPS8 (ribosomal protein S8)
- WSB1 (WD repeat and SOCS box containing 1)
- ADM (adrenomedullin)
- PTPRK (protein tyrosine phosphatase receptor type K)
- RPL36A (ribosomal protein L36a)
- SFRP1 (secreted frizzled related protein 1)
- RPS24 (ribosomal protein S24)
- RAB7A (RAB7A, member RAS oncogene family)
- FRMPD4 (FERM and PDZ domain containing 4)
- FMNL2 (formin like 2)
- ATXN1 (ataxin 1)
- ADAM12 (ADAM metallopeptidase domain 12)
- BNC2 (basonuclin zinc finger protein 2)
- ITGA3 (integrin subunit alpha 3)
- RPS19 (ribosomal protein S19)
- RPL12 (ribosomal protein L12)
- TNS3 (tensin 3)
- ATRX (ATRX chromatin remodeler)
- P4HA2 (prolyl 4-hydroxylase subunit alpha 2)
- IFIT3 (interferon induced protein with tetratricopeptide repeats 3)
- RPL26 (ribosomal protein L26)
- SLC38A1 (solute carrier family 38 member 1)
- CCBE1 (collagen and calcium binding EGF domains 1)
- AFF3 (ALF transcription elongation factor 3)
- LPP (LIM domain containing preferred translocation partner in lipoma)

Gene set: Ritonavir_SNU-423
Ritonavir perturbation in SNU-423 cell line (Tahoe Therapeutics)
